Organism: Homo sapiens
Source: Harmonizome dataset CMAP Signatures of Differentially Expressed Genes for Small Molecules
Set type: small molecule perturbation
Association: gene-small molecule associations by differential expression of gene following small molecule perturbation
Measurement: gene expression by microarray

Increased expression (98):
A4GALT, ACKR5, ADAM3A, AGAP2, AGRN, AIM2, ALDH1B1, ASMT, ATP6V0A4, BICDL1, BTF3P11, CACNB1, CADM3, CALML3, CD58, CHN2, CHRNB2, CLEC3B, CLTA, COL1A1, CPNE7, CREBZF, CSF1R, DEFA4, DHRS12,
DOP1B, ECE1, ERG, ESR1, ETV2, FBXO4, FGFR1, GRIN1, GRK2, H2BC14, HAPLN1, HLA-DOB, HP, IGLL1, IRF4, ITGA7, JPT2, LDHC, LIPE, LMTK1, LYRM9, MAST2, MCF2L, MDFI, MEAK7,
MEPE, MGAM, MON2, MRC2, MTCP1, MTSS2, MUC5AC, NDST1, NEUROD6, NFKBIB, NRL, NXPH3, OGFR, OR52A1, PATJ, PDE11A, PDE4DIP, PML, PRKCE, PRLH, PSTPIP1, PTGDS, ROBO4, SCD, SFRP5,
SFTPB, SIX3, SLAMF7, SLC24A1, SLC35F5, SLC45A2, SLC4A5, SOX21, SPRED2, SRSF7, ST7L, TBC1D30, TNFSF10, TNS1, TPM1, TRIL, TRIM3, TSPAN32, XIST, XPNPEP1, ZFP64, ZNF3, ZNF771

Decreased expression (95):
- ACTR8 (actin related protein 8)
- ADTRP (androgen dependent TFPI regulating protein)
- AFF4 (ALF transcription elongation factor 4)
- ALPP (alkaline phosphatase, placental)
- ATAD5 (ATPase family AAA domain containing 5)
- BAG4 (BAG cochaperone 4)
- BAHCC1 (BAH domain and coiled-coil containing 1)
- BCL11B (BCL11 transcription factor B)
- BDKRB1 (bradykinin receptor B1)
- BTBD18 (BTB domain containing 18)
- BTC (betacellulin)
- C1QTNF3 (C1q and TNF related 3)
- C9orf40 (chromosome 9 open reading frame 40)
- CA9 (carbonic anhydrase 9)
- CAMKMT (calmodulin-lysine N-methyltransferase)
- CAPN5 (calpain 5)
- CD101 (CD101 molecule)
- CD3D (CD3 delta subunit of T-cell receptor complex)
- CDH7 (cadherin 7)
- CDHR2 (cadherin related family member 2)
- CDK20 (cyclin dependent kinase 20)
- CDKL3 (cyclin dependent kinase like 3)
- CDON (cell adhesion associated, oncogene regulated)
- CIAO3 (cytosolic iron-sulfur assembly component 3)
- CNTFR (ciliary neurotrophic factor receptor)
- CNTLN (centlein)
- CRY2 (cryptochrome circadian regulator 2)
- CRYBG2 (crystallin beta-gamma domain containing 2)
- DLK2 (delta like non-canonical Notch ligand 2)
- DNAH7 (dynein axonemal heavy chain 7)
- ENTREP1 (endosomal transmembrane epsin interactor 1)
- ERO1B (endoplasmic reticulum oxidoreductase 1 beta)
- GEMIN8 (gem nuclear organelle associated protein 8)
- GIT1 (GIT ArfGAP 1)
- GLS2 (glutaminase 2)
- GNAT2 (G protein subunit alpha transducin 2)
- GNG7 (G protein subunit gamma 7)
- GNL3LP1 (G protein nucleolar 3 like pseudogene 1)
- GPR39 (G protein-coupled receptor 39)
- H2AC13 (H2A clustered histone 13)
- H2AC18 (H2A clustered histone 18)
- H3C11 (H3 clustered histone 11)
- HIVEP3 (HIVEP zinc finger 3)
- HOXA1 (homeobox A1)
- HOXC11 (homeobox C11)
- HSD17B1 (hydroxysteroid 17-beta dehydrogenase 1)
- KIFC3 (kinesin family member C3)
- KLC2 (kinesin light chain 2)
- KLHL25 (kelch like family member 25)
- KMT5A (lysine methyltransferase 5A)
- LOC100286895 (cell division cycle 27 homolog pseudogene)
- LRRC61 (leucine rich repeat containing 61)
- LYL1 (LYL1 basic helix-loop-helix family member)
- MAP3K7CL (MAP3K7 C-terminal like)
- MEFV (MEFV innate immunity regulator, pyrin)
- MICOS10P1 (MICOS10 pseudogene 1)
- MRM1 (mitochondrial rRNA methyltransferase 1)
- MRPL44 (mitochondrial ribosomal protein L44)
- NCALD (neurocalcin delta)
- NPY1R (neuropeptide Y receptor Y1)
- OR1D2 (olfactory receptor family 1 subfamily D member 2)
- PACS1 (phosphofurin acidic cluster sorting protein 1)
- PADI1 (peptidyl arginine deiminase 1)
- PAIP2B (poly(A) binding protein interacting protein 2B)
- PARP3 (poly(ADP-ribose) polymerase family member 3)
- PARPBP (PARP1 binding protein)
- PIGZ (phosphatidylinositol glycan anchor biosynthesis class Z (Gwada blood group))
- PIM2 (Pim-2 proto-oncogene, serine/threonine kinase)
- PMCHL1 (pro-melanin concentrating hormone like 1 (pseudogene))
- PODNL1 (podocan like 1)
- PRR15L (proline rich 15 like)
- PTPRH (protein tyrosine phosphatase receptor type H)
- PWAR5 (Prader Willi/Angelman region RNA 5)
- RAB4B (RAB4B, member RAS oncogene family)
- RABL6 (RAB, member RAS oncogene family like 6)
- RFPL3 (ret finger protein like 3)
- RGCC (regulator of cell cycle)
- RPGR (retinitis pigmentosa GTPase regulator)
- SAYSD1 (SAYSVFN motif domain containing 1)
- SCAMP5 (secretory carrier membrane protein 5)
- SCML2 (Scm polycomb group protein like 2)
- SGK2 (serum/glucocorticoid regulated kinase 2)
- SH3TC1 (SH3 domain and tetratricopeptide repeats 1)
- SLC16A10 (solute carrier family 16 member 10)
- SMA4
- SP4 (Sp4 transcription factor)
- SULT2B1 (sulfotransferase family 2B member 1)
- SYCE1L (synaptonemal complex central element protein 1 like)
- TAB1 (TGF-beta activated kinase 1 (MAP3K7) binding protein 1)
- VGF (VGF nerve growth factor inducible)
- WFDC2 (WAP four-disulfide core domain 2)
- ZNF37BP (zinc finger protein 37B, pseudogene)
- ZNF574 (zinc finger protein 574)
- ZNF639 (zinc finger protein 639)
- ZNF76 (zinc finger protein 76)

Gene set: sulfadimethoxine-3702
